Experiment: RUNX1 KD HUMAN GSE29639 CREEDSID GENE 1288 UP
Species: Homo sapiens
Database: ChEA3 benchmark signatures
Content: genes that go up after a single transcription factor is knocked out, knocked down or overexpressed (GEO study)

Genes (224):
ABHD4, ABRAXAS2, ABT1, ACSL5, ACYP2, AIP, AK1, ALDH16A1, ALG3, ALOX5, APOLD1, ARHGAP25, ARHGEF39, ARL2, ARRB2, ARRDC4, ASPSCR1, ATG9A, ATP10D, ATP13A2, ATP6V1B2, BCHE, BNIP1, CACNA1A, CALHM2,
CCDC102A, CCDC107, CCDC69, CD163L1, CD19, CD48, CD72, CECR7, CHI3L2, CLEC2B, CLIC1, CLK3, COLGALT1, CRTC3, CSK, CXXC5, CYTIP, DCAF4L1, DDIT4, DDX60, DENND2D, DLL1, DPEP1, DUSP10, ELOA-AS1,
EMP3, ENG, EXOSC4, FAM78A, FCHO1, FKBP5, FOXO6, FOXP4, GABPB2, GABRA3, GATA3, GET4, GNA15, GPATCH3, GPR19, H1-0, H2AC6, H2BC4, HARBI1, HCST, HEATR6, HEXIM2, HSH2D, ICAM4, ID2,
ID2B, IER2, IFI30, IFI35, IFITM1, IGKV1OR2-108, INO80C, IQCE, IRAG1, IRF2BPL, ITGA4, ITGA6, ITGB2, ITM2A, ITM2C, ITPRIPL1, JAKMIP1, JUN, KASH5, KAZALD1, KCNA5, KCNJ2, KCNMA1-AS1, KLF10, LCN6,
LCT, LINC00587, LST1, LTA, LTB, LYG1, LYL1, LYN, MAD2L1BP, MAMLD1, MAP1S, MAP7D2, MFAP4, MGAM, MN1, MOB3A, MPO, MRC1, MRPS18A, MS4A1, MST1L, MTMR2, N4BP3, NADK2, NAXD,
NIBAN3, NINJ2, NKAIN4, NLRC3, NPY, NR3C2, OGG1, P2RY14, PAG1, PCDH10, PCDH18, PDGFRB, PDRG1, PIGM, PIGU, PIK3C2B, PKIB, PLAC8, PLK1, PLP2, PMF1, POFUT4, PPP1R14C, PPP1R16B, PRELID1,
PRKAG1, PSD4, PTPRCAP, RAC2, RASAL3, RBM48, RELT, RGS19, RNF43, RRM2, RWDD2B, S100A1, S100A4, SALL4, SDE2, SELENOW, SENCR, SGO1, SIGLEC15, SLC22A1, SLC2A14, SLC39A4, SLC41A1, SMAD7, SNAP91,
SOHLH2, SPANXB1, SPIB, SPP1, SPRY2, SRBD1, SUCLG2, SUV39H1, SWI5, SYNGR2, SYPL1, TAFA5, TBC1D10C, TBL3, TIPE2, TLR1, TLR3, TMC6, TMC8, TMED6, TMEM11, TMEM141, TMEM154, TMPRSS15, TNF,
TNFRSF10A, TNFRSF10B, TNFRSF10D, TNFSF9, TPM1, TRAC, TRAJ17, TSR2, TSSC4, UCK2, USE1, USP30-AS1, VAV3, VPS11, WASIR1, WT1, WT1-AS, YJU2, YRDC, ZBTB48, ZDHHC12, ZNF296, ZP3, ZSCAN26
